# GSE210476 11 V 8 RUTAECARPINE HUMAN

Organism: Homo sapiens
Source: Enrichr library RummaGEO DrugPerturbations 2025
Set type: genes differentially expressed after treatment with a drug or compound
Resource: https://rummageo.com/

Down-regulated or lower (8):
- SV2A (synaptic vesicle glycoprotein 2A)
- CEMIP (cell migration inducing hyaluronidase 1)
- LIPH (lipase H)
- PRR15 (proline rich 15)
- INHBC (inhibin subunit beta C)
- DAND5 (DAN domain BMP antagonist family member 5)
- SPNS3 (SPNS lysolipid transporter 3, sphingosine-1-phosphate (putative))
- PRPH2 (peripherin 2)

Study: GSE210476
